# TTC30A

Organism: Homo sapiens
Source: CM4AI KOLF21J CRISPRi Gene Perturbation Atlas, Harmonizome

Up-regulated genes (223):
TTC21B, CIITA, TMEM86A, LOC124906892, TREML1, DMRT2, PLEKHA7, HHEX, SLC22A13, BTNL9, ARHGAP36, FOSB, VSTM2L, LMO1, KLK15, DCDC2B, ADTRP, ATP1A4, B4GALNT1, PENK, KIAA2012, CRYZL1, POTEJ, FUT3, ATOH1,
GNAT2, TFF2, GNG8, CFAP263, MSX1, SLC28A2, TEX29, GRHL3, CTXND1, ASCL3, TSPAN19, HAPSTR2, ALS2CL, LMO2, GLUD2, ATP5MC3, PADI4, ASIC3, GPR52, TENT4A, SP6, RSPH4A, ANKRD62, SOX6, GSDMA,
ASAH2, TNFAIP3, SYTL3, SLC23A1, NLRP3, CRYGN, ARL8B, PRR22, ZNF391, TAFA1, HMX2, REM2, MYBPC3, WFDC10A, IAPP, RERGL, CCR8, MYOM3, INSM1, PTP4A1, GAD1, ELF3, SYT15B, EFCAB9, TMBIM6,
ANXA13, CIMAP1D, OR7C1, KYNU, RUMY3, UTS2B, SFXN3, SH3TC2, SERPINE1, SLC4A9, CPA1, SLC22A8, CLEC4D, PTGR3, PCDH8, CDH17, MYADML2, UPF2, LRRC61, TTLL10, PLA2G4C, LY6G6D, TMEM267, HAPLN2, MORN5,
LGALS3, GHRH, RGS11, AZGP1, VSX2, PRSS53, FLACC1, FAM228A, EMC4, CALCRL, MGARP, MCHR2, SERPINB8, ISOC2, ZNF396, BCAS1, NKPD1, CYP2E1, SNTN, TSPAN16, FOXJ1, ZPLD1, PSTPIP1, CAMK2B, MEI1,
MTERF2, ANXA1, LHX1, ZGLP1, DMP1, DRP2, SMIM47, SLCO2B1, TNR, C1QTNF2, GOLGA8N, APLNR, CFAP221, ADORA2A, ATP13A5, DCST2, KRIT1, MAIP1, DRC5, SLC28A1, SHISA3, NIPSNAP3A, CEP19, CD5, CYP2C18,
SASH3, PRLH, C5orf46, LCN10, SRGN, AXDND1, SMPD1, ALLC, SLC52A1, PTH1R, KPNA7, TRIM59, NRROS, ITPKA, SPINK4, CPLX3, MXRA5, CLC, ABCA9, AKR1C2, PNOC, DRD2, NPIPB8, ARHGEF15, STRIT1,
GRWD1, RGPD4, SEM1, NPR3, TMEM190, RNF141, FAM9C, ETV2, ORM1, ALDH8A1, EBLN1, HTR3B, CREBBP, NMBR, PBK, IFT70B, IL17REL, TEX26, BTBD16, SLC4A1, GC, SCN2A, LGALS7B, PIP5K1C, PABIR3,
MLLT1, IL1B, TAFA3, TNFSF11, INSRR, ZNF804A, HIC1, PPBP, SEC14L2, NPAP1, SLC45A1, AMT, SPINT4, OR9H1, ABCA2, TBC1D3I, KCNA6, C9orf57, COLEC11, HGD, ARL13A, SPOCK2, PDC
